Experiment: GATA6 OE HESC HUMAN GSE69322 MTESR1MEDIA RNASEQ DOWN
Species: Homo sapiens
Database: ChEA3 benchmark signatures
Content: genes that go down after a single transcription factor is knocked out, knocked down or overexpressed (GEO study)

Genes (202):
MTHFD2, HNRNPU, RBMX, HSP90AB1, SUMO2, VAT1L, SRSF2, RPS20, SEPHS1, SOX2, RPS27A, KPNA2, HSPA9, RPS17, HNRNPC, RPL27A, RPL12, RPS6, RPS23, SHMT2, RPL22, SFRP1, ANP32E, USP44, PTMA,
SALL2, LARS1, NPM1, H3-3A, GARS1, SRSF3, SRSF1, RPL39, PNN, SRSF7, RPL4, RPL9, HMGB2, RPL41, RPL38, EIF4A1, RPL13A, HMGN2, AIF1L, MTRNR2L12, RPL26, RPS15A, DDX5, RPLP2, WARS1,
BCAT1, RACK1, RPL30, EEF1A1, RPS24, RPS2, DPPA4, NUCLEOLIN, RPL7A, UGP2, RPL27, PABPC1, RPLP1, RNASE12, GAPDH, ERBB2, PARP1, RPS19, YBX1, RPL31, LARP7, RPL37A, PPIA, TOP2A, CEBPZ,
FST, TCEA1P2, ANP32A, ADD2, ANOS1, PSAT1, XRCC6, L1TD1, HMGA1, HNRNPD, TUBB2A, RPL21, NASP, RPL11, RPL6, TAF15, MORF4L1, RPS3A, HNRNPH3, MATR3, IARS1, RPL36AL, NOP56, PTPRZ1, FGFBP3,
RPS16, RPL8, HSPD1, RPS7, GPC3, RPL15, NUDT21, DLK1, RPLP0, HNRNPA1, HMGB1, CCT2, HNRNPDL, MTRNR2L8, GJA1, RPS27, RPL10A, SRP9, CCT5, PHGDH, HNRNPA2B1, MARS1, RPL7, H2AZ1, EEF1B2,
IPO5, LDHB, MT-CO1, XPOT, GPM6B, SET, RPS18, RPS25, DDX39B, SFRP2, RPS5, RPL35A, PTN, SLC25A21, CLIC4, SUPT16H, RPS11, NLRP2, PSIP1, NAP1L1, SFPQ, MCM3, NUCKS1, PHC1, RPS3,
RPSA, RPL37, NARS1, RPS13, RAN, RPL35, SEPTIN6, EEF1G, TARS1, RPS8, RPL9P8, CALM2, RPL17, AP1S2, CD24, MT-CO3, RPS14, POLR3G, RPL3, NACA, MCM4, TUBB2B, TRIM71, LIN28A, RPL34,
XRCC5, PEG3, DEK, ZIC2, RSL24D1, DNMT3B, PAICS, HNRNPH1, YWHAE, HNRNPK, RPS4X, FUS, ASNS, RPL14, DPYSL3, KPNB1, RPS10, HNRNPA3, RPL19, NES, RPL5, SERBP1, HSP90AA1, POU5F1, TUBA1B,
RPL23, RPL32
